Organism: Homo sapiens
Source: Harmonizome dataset NIBR DRUG-seq U2OS MoA Box Gene Expression Profiles
Set type: drug perturbation
Association: gene-drug perturbation associations by differential expression of gene following drug perturbation
Measurement: gene expression by RNA-seq

Increased expression (5):
HSPA2, DHRS2, CCT7, FTL, EIF4EBP1

Decreased expression (1):
- TMED9 (transmembrane p24 trafficking protein 9)

Gene set: CB-93-YZ07_10uM
Dose=10uM, Sdz-mld-987, TLR8 Receptor Agonists;FKBP12 gene modulator;Calcineurin inhibitor;TLR7 Receptor Agonists targeting PPP3CA, PPP3CB, PPP3CC, PPP3R1, PPP3R2 (Novartis, 6918516)
Link: https://pubchem.ncbi.nlm.nih.gov/compound/6918516
